Organism: Homo sapiens
Source: Harmonizome dataset LINCS L1000 CMAP Chemical Perturbation Consensus Signatures
Set type: small molecule perturbation
Association: gene-small molecule associations by differential expression of gene following small molecule perturbation
Measurement: gene expression by L1000 assay

Increased expression (360):
PRKCH, DCAF13, ZNF460, ALDH7A1, E2F2, APEX2, SLC9A7, FOS, HLA-DOA, POLG2, CIITA, GALR1, DTWD1, ITGB3, ANTXR1, GPRC5C, NT5M, RARS1, PHACTR1, SNHG20, ST6GAL1, USP7, CSF1R, BCL11A, PCDHA2,
THY1, ITFG1, MAP3K5, CSF2RA, TBP, GPR176, SF3B4, ATXN2L, ZNF493, PURG, PRKAG2, UCN, MTERF3, ADCY1, ADM, ATP6V1B1, PFKP, FLT4, ATG16L1, DPY19L2P2, PDX1, STYK1, SELL, ZNF669, LINC00939,
L1TD1, CLIP3, DIAPH1, LOX, BEND5, KDM5B, SPTAN1, HNRNPA3P1, LINC00115, CAND1, OGDH, GNL2, CACNB4, VAMP2, CYCS, CEMIP, ASTN2, RPL37A, KLHL23, UST, AGPAT5, SSX3, ATAD5, BID, PTDSS1,
PPM1G, TCP10L3, PDCD2, ICOSLG, IL12A, RABIF, METTL8, CAPN1, H1-5, POGLUT2, PNMA3, DLGAP4, RPS28, EPHB2, ITM2A, NCKIPSD, DGKE, GIMAP6, ZNF549, H1-4, ICAM4, ZKSCAN4, CLEC2D, MYLK3, EMILIN1,
MOK, VCAM1, RAMP3, SLC26A4, KLHL3, RPS4X, CSGALNACT1, H2BC15, CADM3, CD28, SETD6, MFF, EPHA1, RPL30, ZNF362, RAD52, FAM124B, H1-3, CTNND1, SPTLC2, RBM12B, FASTKD1, AIRIM, GBP2, ARMC7,
DNAJA2, RPS6KA4, TBXA2R, KIF20A, MPHOSPH10, LAG3, SPACA1, IFRD2, ARID5B, FLRT2, COQ2, ERLIN2, TIMM10, ALPL, OSBPL3, RHOB, FBXO11, KCTD3, MYF5, VPS50, FCF1, CD69, TIMM8A, CEPT1, TNFSF15,
CDK3, ATF7, TBC1D31, EMC6, MACIR, TRMT44, POLR2J4, SERPIND1, IL3RA, MCF2L2, CD3G, NALF2, DNAJC4, ATF1, TERT, COL8A1, SLC39A14, IPO13, MIS18BP1, CNTNAP2, ABCG5, IL1RAPL1, STAMBPL1, MINDY2, SUPT6H,
SIDT1, JCAD, HRH3, OPRK1, CSRNP3, SPARC, TFAP2C, SLC35A3, MMP13, ARHGDIA, IL17RA, ACTMAP, GVINP1, ISG20L2, VEGFB, KDELR1, KYAT1, CSNK1E, P2RX6, PWP2, RAB6B, ATG101, CYP2B6, PCDHGA10, SMG1,
PNN, RASA3, ALG3, BLTP2, BAALC, APBA1, FAM30A, DRD1, UPK3B, PRR14L, FLI1, DPYSL3, FBXO41, DIS3, KCNN4, PLIN4, MAGIX, CD27, NLRX1, H2AC18, NR2C2, ELK4, ZNF217, TGFBR2, SERPINE2,
CCNK, IVD, MTRF1L, FNBP1L, RITA1, NDUFAF7, OSMR, CCDC88A, SCARF1, ZNF345, OGFR, CXCL3, ZNF7, CNGA1, KIF17, HSD17B1, VPS13B, MTSS1, MYO1B, PADI4, CD200, CCNG1, HS3ST3A1, IKZF2, PKIA,
MTERF4, MFAP1, SUPT4H1, NOP56, SMC6, HARS2, ZNF529, ICOS, PIN1P1, PDE7B, GGCX, CDC42BPB, ZNF184, FAM163A, FGF2, ATP1B4, TFDP3, OSGIN2, POLR3D, NOL11, SSX7, SHANK1, CFAP68, POLR3G, WDR3,
VIPR2, DBF4B, SERPINA7, SLC4A7, ADAM22, RIMS2, CDC42EP3, NOP16, SCAMP4, ZNF37BP, GPR88, KCTD13, WASF1, AK5, KCNH4, APAF1, TAF1A, LZTS1, CLEC2B, CYTL1, IL18R1, PTPN14, AKIP1, DHRS7B, DSCC1,
LCOR, STAU2, CIAO1, VASH2, MAGEA11, IFNW1, TTC9, ZNF280B, ANGPTL4, SDR39U1, ATP2B2, SOX14, PHC3, CRYBA1, PAK6, DHX34, DIO3, ST8SIA1, MNMIP1, PPAN, SFI1, STAT3, FOXH1, STRN4, POP1,
ITIH2, ARMC9, SPR, RHOBTB3, ANGPT2, MATN3, CYP11A1, FOXA1, MYH4, MAPKAPK3, FBXO5, TESPA1, ATP2A2, F5, CSAD, CST7, AK4, SRM, DCAF4, GRAMD2B, HK2, ACO2, ZNF132, GJA1, CETP,
SLC14A1, ESM1, ERAL1, CLPTM1, SIGLEC6, MINDY1, IFNA5, LCK, FCMR, HSD17B11

Decreased expression (420):
PNLIPRP1, CELA3A, CELA3B, GPRC5D, RHEBP1, RHOA, BRCA1, WDR45B, IDS, CTRB2, CLPS, GULP1, SCTR, PNLIP, NFATC4, INS, DNAH2, CTRC, CPA1, PZP, RDH8, NOS3, PCDH9, SPTBN5, G6PC2,
MED31, STRN, ZBED4, TMEM8B, C9orf78, YWHAQ, NOTCH1, PPY, GSTA3, PRSS1, BTBD3, CDK20, HMG20A, CENPN, EVX1, OR2S2, BABAM1, GRM6, AKAP8L, ULBP1, WDR82, CPA2, CTNNA3, APTX, IFT88,
POLR1C, ACRV1, BTNL2, NUDT9, PRDM4, PDIA2, ST7, MTNR1A, CPM, NCR2, PLCB3, CELA2A, TNFSF12, AKAP7, ANKRD40, IFNA21, MTMR3, ADGRB3, CATSPERZ, KIF26B, CSNK1A1, PRM2, ATP4A, GBA3, SEPTIN2,
GATM, DSG2, DNAAF1, TLE1, OR12D3, MOXD1, PDHA2, PTPRR, GAS8-AS1, TRIM32, KXD1, RUFY3, PLSCR2, ANK3, SERPINB13, ANXA5, SNRK, GNB3, SLC6A20, SMARCC1, PRLR, A4GNT, LYZL6, CLOCK, CCL23,
ACTB, PPP4R4, PPP2R5D, KRTAP4-7, MROH7, AQP7, PPP1R8, ZNF536, POLR2B, CYB5R2, SCAPER, DNAJC12, DYNC2H1, EOLA2-DT, PRSS3, MRAP, PLA2G1B, FAHD2A, DNAH9, ITGB1, FOXO3, TSC1, CELA2B, HLA-B, SMAD7,
CNR1, RERGL, RNF185, DYNC1I1, TFEC, USP12P1, MKS1, FGFR2, NPC1L1, CCL17, BMPR1A, CELP, CHRNA10, CPB1, COX7A2L, ZIM2, BRAF, SLC25A30, OR1F1, CD68, ACTL7B, TTYH1, PGK2, CERS4, MTCH1,
FNDC3A, DOLPP1, MMP26, BBOF1, PARP6, TTC23, ECHDC3, CXCR4, ZNF35, CCT6B, FTL, DCC, WNT2, SCN2B, ASPA, LPP, CES1, ENTPD3, RBMXL2, CTRL, QRICH1, KBTBD4, MOBP, UBQLN3, PPFIBP2,
BRD1, ZNF710, LIPF, NOVA1, STAT5B, OR2C1, PELI1, OAT, IL15RA, PRM1, DGCR11, ADAMTSL4, RIPK1, REX1BD, ARHGEF12, KRT31, ZPBP, LY75, AMBRA1, SNX11, PCDH17, PACSIN3, ZBTB22, ARL3, IFNB1,
PLCH1, ALPG, IL1RAPL2, ACR, MYO15B, KCNG2, TAF5L, MAPK8, GNRH2, STXBP6, USH1C, TATDN2, HMGB1, IAPP, MICU2, STRA6, CAMK1, GSTCD, FRS2, ABHD6, RUVBL1, CDC45, KCNE2, FEM1C, ESD,
HOXC11, DSTN, GSTA4, CSNK1G2, ZNF8, GHITM, RPL15, HOPX, ACSBG2, ARMCX6, SLC35F2, UBAP1, SLC6A16, RAP1GDS1, FSCN3, IFNA17, SEC16A, EDEM1, OR10H3, SLC7A10, RPGRIP1, IFNA7, GPM6A, CAMSAP1, ARL8B,
C6orf15, RAB36, AZI2, KCMF1, PCNP, MLLT10, SSTR1, CNBP, CST4, PPCDC, GPR35, LDHC, ZMIZ1, MADCAM1, CDKL2, B9D2, TCP11, FTCD, RPL35, TMEM51, RPS17, NR4A3, FGB, CHRNG, ADAMTS13,
NEK11, RGL2, RHOBTB1, HDAC6, FBXO9, NEUROD2, FOXA2, MITF, IL9, KRT36, GREM2, DKK4, NDNF, DOCK1, TMEM100, FKBP6, NXPE3, CCHCR1, PHF11, SPINT3, VPS13C, BTG4, BTRC, ACACB, CUX1,
HMGXB4, KIF5B, PLEK2, TUBA1C, SCGB2A1, BRPF1, OR1D2, GK3, HTN3, TRAF3IP2, POMT1, KAT2B, BARX2, VIM, MMP7, SRSF3, URM1, KHDRBS1, EDA, TMPRSS5, PNMA8A, KLHL29, C2CD5, HS3ST2, MOSPD3,
OR7C2, RASSF2, KCNMB4, ATOSB, RFPL3, C11orf16, ST3GAL5, TUBA1A, THOP1, DPF3, CCDC92, CASZ1, PALLD, RGL1, SOCS7, SERPINI2, TMEM53, GAL3ST4, SETD1A, STAB2, PCSK5, KDM8, AP2B1, SPATA7, CDK10,
IL9R, DNAH6, HPN, GPER1, CCDC7, NELFCD, HNRNPC, GALR3, GNB1, EIF2B4, RASGRF1, DPP8, AP3B1, TCF4, ZBTB16, FRMD1, RBM23, TRIP4, CHRNE, NIBAN1, SIGLEC7, PPP2R2D, MCM10, SPA17, LTBP4,
DCP1A, DISC1, PGAP3, PCDHB13, SGF29, BPHL, BIRC7, KLC2, TRDMT1, DRC9, VCX2, ZFR, HLA-F, WWP2, PLA2G6, TWF2, SLC41A3, ING3, CTBP2, CA7, IFNA14, SHTN1, DUX4L8, LRRN3, DNAH17,
WHR1, GSTM5, HOXA11, PPM1A, MOGAT2, MTARC2, NKAPD1, TNFRSF25, PRDM5, MOSPD2, CLIC1, FAM120A, TAOK1, PSMB7, MTF2, THAP10, HAND2-AS1, CADM3-AS1, CUZD1, MARCO

Gene set: aclarubicin
